# JAK2_knockout_79_GSE26188

Organism: Homo sapiens
Source: Harmonizome dataset GEO Signatures of Differentially Expressed Genes for Kinase Perturbations
Set type: kinase perturbation
Association: gene-kinase associations by differential expression of gene following perturbation of kinase
Measurement: gene expression by microarray

Increased expression (300):
CHDH, WBP1L, LGALSL, HDAC8, DSTYK, CREG1, FUT4, PMPCB, LUZP1, APOE, NUDT12, TMEM239, MSRA, ARL1, FAM151B, CNBP, HDHD2, CHMP2B, CNTNAP1, PEX11G, HYAL2, HGS, PRELID3B, ADPRS, SNTB2,
STARD10, CTF1, R3HDM4, NEMP1, OR8G5, TLCD4, CHST10, AREL1, SLC30A8, NCOA1, ACAA2, GINS4, HMGCS2, TPD52L2, NDUFS2, AGPAT3, BLTP1, RAB21, BNIP1, TTR, WDFY3, DUSP10, FOXJ2, C19orf53, RARA,
ASCL3, GALNT13, KLHL5, GTPBP1, EIF4G1, KSR1, RNF10, BTBD1, SAPCD2, SLC39A1, EPN3, GGA1, CDK18, LNX2, ZFP57, UQCRC1, FANCB, MROH7, FZD1, C1orf54, NAXD, CCNG2, IPPK, LIX1L, GOT2,
VCP, BOLA1, ANKRD40, ATE1, ZFTRAF1, MIEF2, AMPH, MC4R, MAJIN, CA3, NCF4, TTLL10, ITPA, EGR2, NDUFA10, MCEE, SPIDR, NDUFS3, FBXO4, NUMBL, CLPB, TACC2, NPAT, ESD, TOMM40,
REEP2, SLC9A3, IGF2R, SGTA, AGPAT5, GLE1, ISCA1, HMGCL, PPP3R1, SLC22A15, OR8B12, TNFSF8, IDH3G, NCAPH2, CMTM4, LYST, PGGT1B, COASY, CSTF1, RTEL1, PPP2R1A, SELENOI, MRPL44, MPDU1, SOD2,
COQ9, OGDH, EFEMP2, SIRAL2, CHMP1B, GPSM2, PCBD2, ECH1, MC1R, HP, ITM2B, MRPL10, ZDHHC5, ARHGEF3, SLC9A1, CLCN3, DNAJA3, HEXA, LRSAM1, SLC22A4, PSMD11, KCNH7, MRPL4, SLC35F5, TANGO2,
DHX32, BCL2L1, PSMD3, SLC7A14, CDKAL1, PGM1, CYC1, PKP4, SLC7A1, CRAMP1, GTF2H1, PSMD8, FAF1, CDHR3, CPT2, PKP3, HTRA2, ACAT1, LMNB2, OR4C12, NDUFB4, C2CD2, GPBAR1, MYO9B, RASA4,
ADCK1, PSME3, CORO1B, MRPL46, IDNK, CENPT, BICD1, METTL22, GRK6, POLR2G, TPPP, HEXD, AP2A1, NELFCD, UNCX, DUSP22, CERK, AGXT2, TPGS1, RAB11FIP1, OCRL, EHF, CWC25, CD300C, PSMF1,
PI4KB, RHBDF2, TUBB2B, TMEM109, STAT5A, STAU2, RWDD3, HIPK1, MAP3K11, DUS3L, EPHB4, TMEM176B, H2AC25, RBP4, GABPB2, NOS1, PSAP, SLC26A2, DPH5, PSMA6, ETFA, ALDH2, LRRC36, FBLN7, CDC42EP1,
PPP1R21, MIMS1, TMEM143, SUCLG1, BOLL, ALDH5A1, CDC42SE1, SLC29A2, HECTD2, TRAM2, DUSP16, ZDHHC11, AKR1C3, PSMD4, LDHA, ATP5PD, ECE1, SS18L1, PPM1B, RAB7A, DLST, BTRC, MKS1, PIP4P2, IMMP2L,
ETFDH, MKRN3, CASP6, PEX14, PTPN11, GOLGA5, ADAM11, ZW10, TDO2, TNKS, MRPL37, SRD5A3, IFNA4, CPNE5, HSD17B4, MAN1A1, TMEM125, NUP50, COX16, POMGNT2, ANGEL1, IMMT, FNTA, IFRD2, DELE1,
SUMO3, LRRC39, ORMDL3, ADGRV1, PRKCI, TLN2, MAEA, GINS3, APOA2, LRWD1, KCNJ13, ENDOD1, MPP2, DUSP3, GPR151, EFNB1, PACSIN2, SHISA7, RGS14, TRMT10C, RETSAT, PTGES2, TACO1, EGLN1, PRKCD

Decreased expression (300):
CTSG, FAM135B, SLC38A9, ARIH2, RABL6, TMEM231, PMEPA1, KIF26B, RBP3, TMEM154, MCOLN1, DLGAP4, SIDT2, IFT57, TF, PTPRZ1, TMC2, KATNIP, ZNF213, LRRC8A, KCNA5, TBC1D10B, PTH, DDX19B, NOD2,
IRF5, OR4E2, CCDC175, GOPC, HTRA4, KBTBD3, CEP131, SGCZ, DYRK4, COA4, FOXB1, KCNG3, WNT11, DAB1, JCAD, NEK5, ACAP3, MTCL2, CAPNS2, MINDY1, OGDHL, EARS2, VGF, TTLL5, VGLL4,
CAMKK2, CSGALNACT2, CNMD, TACC1, TET1, ANKRD7, B4GALT1, SDR16C5, RASEF, ILDR1, SCN11A, RGS3, CA4, EVC2, GCAT, RUNDC3A, HOATZ, NAIF1, TM4SF20, KCNE5, IL20RA, CCS, ARL6IP4, ISG20, FAT4,
TPCN1, SLC5A8, CDK20, TMEM39B, SLC24A1, GTF2F2, KRTAP1-3, ADGRL1, ZSCAN25, USH2A, DNAH3, SERPINB12, CAPN10, ATP9B, RASGRF2, HELQ, TMEM89, APLNR, GPR146, DBX2, DNAJC5B, KCNH1, BATF, F10, TMEM196,
SP2, PIP5K1A, CKAP4, RNF149, MED25, QTRT1, DEPDC5, ACTR1B, UNC13C, WIPF1, RPRD1B, PLEC, HSD3B2, BARHL2, ZNF205, PTPN18, DNAJC2, CASP7, NRXN1, RPS3, PCDHB6, MPND, BARD1, ADGRF1, PLEKHH3,
MAGEB17, GREB1L, KCNC2, GPM6B, NAV1, IPMK, MINDY2, UPP2, CYP20A1, CEP152, CNGA3, G3BP1, KLHL30, GPR157, SERPINB7, BPIFC, RBM44, VEGFA, CYP4F11, FLNC, PRUNE2, ALDOC, EPSTI1, CRHR2, AKAP13,
EN2, TLE4, HDIP1, CEP89, ALOX5AP, GMDS, PADI4, ZNF319, ZNF12, OOSP2, WDR6, GGA3, BBOF1, ZNF287, PPP1R16B, HDGF, DUSP15, CFAP20DC, ATP1A4, BCR, DLG4, SYNPR, LMTK2, ESRP1, APOA5,
TSPAN4, G6PC2, SLC4A3, RPL10, FCER2, MYL6B, PSMB9, OR2A12, RABGGTA, FGF16, RIT1, MYZAP, AKT1, RAB38, SPIN1, PRKD2, ZBP1, FKBPL, TSHB, DNAH8, ARHGAP33, MYH7B, OTX1, ARK2N, CLCN6,
SERPINA10, DDX56, TMEM86A, MRPL30, CRX, ARID4B, RRH, SPINK5, MBD3L1, ANO3, NSUN2, ARMC2, CDH9, IL10RB, ACSL6, CYB5R1, PYCR1, STARD5, TMEM52B, GFI1, ZNF623, FLT3, HSP90B1, ERI3, ARID5A,
RNF183, RUFY2, ATP2B4, GDF2, TMEM255B, AADACL2, CD70, RFX1, HHLA1, CTNNBL1, CIMAP1C, CRABP2, MSANTD3, MTCL3, SHROOM3, OPCML, ZDHHC23, NKX1-2, SLCO4C1, EVC, WRNIP1, ONECUT1, LCA5L, CCDC117, COL2A1,
CPAP, CETN3, OS9, AP3M2, MAP3K9, GLP1R, OR6S1, CASQ1, PSME2, ZDHHC12, DCT, ONECUT2, ZNF688, FBXO16, CELSR2, DLG2, LVRN, RYR3, OLFM1, DXO, NSL1, KIFBP, TDRD6, ST3GAL1, INTS1,
GNS, MANBA, PTX3, RPS6KC1, LEFTY1, MLLT6, WIPI2, APLP1, WAS, RPS14, RFK, NR3C1, HAGH, MARCHF11, PAG1, SPPL3, ZNF665, PLEKHO2, OR11G2, NDST3, SERPINB3, ZPLD1, TCF25, LTB4R2, TWIST2

Study: GSE26188
Link: http://www.ncbi.nlm.nih.gov/geo/query/acc.cgi?acc=GSE26188
